Gene set: AD-20-AA40_1uM
Species: Homo sapiens
Database: Harmonizome dataset NIBR DRUG-seq U2OS MoA Box Gene Expression Profiles
Description: Dose=1uM, Cdc2-like kinase inhibitor, CDC-like kinase-1 inhibitors targeting CLK1, CLK2, CLK4 (Novartis, 1893668)
Link: https://pubchem.ncbi.nlm.nih.gov/compound/1893668
Set type: drug perturbation
Association: gene-drug perturbation associations by differential expression of gene following drug perturbation
Measurement: gene expression by RNA-seq

Increased expression (45):
BATF, RHOG, KRT81, FES, TRAPPC1, BOP1, ATP5F1D, UCP2, FDXR, PRAF2, NT5C, SNRPB, THOC6, C19orf53, NF2, ZNF749, CDC20, ALG3, RMND5B, MYL6, AMPD2, PSMD3, HSPBP1, NAT14, AKR1A1,
NOC2L, PYCR1, INTS11, POP7, PPDPF, FLAD1, RTL8A, SRMS, CUEDC2, KRT8, KRT18, GPS1, CDC37, PHLDA3, TEX264, EIF4EBP1, ATOX1, COASY, BCL2L12, EIF6

Decreased expression (95):
UAP1, CAPZA1, RPS12, PPIC, ITGAE, MRPS6, ZC3H15, MTURN, DPP8, HNRNPA1, FRMD6, ANAPC13, EEF1A1, NDN, PRDX3, NPPB, TRIM32, MCMBP, BNC2, RNASEH2C, RRM2, ELP2, DHRS2, SMAP1, UBE2K,
BICRA, BRAF, SETD7, TJP1, CCDC50, TUBB4A, CASP3, PURB, STARD3NL, PCLAF, NCBP2, SLC35E2B, LRP12, DCUN1D5, SAV1, CAMK4, ACP6, MAP2K1, RAI1, HMGB2, MSMO1, SNRPD3, RAD17, FZD1, CD59,
BRF2, ISCU, RAN, HINT1, LDHA, TEAD1, TMEM60, PRKD3, YIPF6, RAI14, ZNF706, TSPYL1, RNF103-CHMP3, CREB1, SKIL, SFXN1, SEPTIN10, GNS, PXYLP1, PPP1CC, CARD16, TPT1, TRAF5, ATP1B1, MED4,
POFUT2, RHNO1, KCNH8, MCUB, MLLT10, PSMA1, GGT1, BICD2, COX5A, PGK1, ZYG11B, PSMD10, TEFM, TIMM17A, FASTKD2, SMIM13, DARS2, MRPS10, RAB1A, ZNF850
